Gene set: 6hr lornoxicam
Species: Rattus norvegicus
Database: Enrichr library TG GATES 2020
Set type: genes differentially expressed in rat or human cells and tissues after a compound
Resource: https://toxico.nibiohn.go.jp/english/

Genes (68):
Ammecr1l, Asap2, Asrgl1, Bmf, Bnip1, Ccng2, Cd200r1l, Chordc1, Cirbp, Col8a1, Creg1, Dapk1, Dbp, Eif1a, Enc1, Erg, Farp2, Fkbp5, Foxa2, Gadd45b, Gadd45g, Gbgt1, Gpnmb, Gramd4, Greb1l,
Gstp3, H1f0, Heatr1, Hmgcr, Hsph1, Il18, Inhba, Inpp1, Isg20, Kif16b, LOC102554796, Mdc1, Me1, Mfsd2a, Nim1k, Nlrc5, Npas2, Otud7b, Parpbp, Pdzph1, Phgdh, Plekha5, Poteml2, Ppm1l, Prkag2,
Prps2, Rexo4, Rfx7, Rhof, Rnf125, Rprm, Stat3, Stau2, Sv2b, Tbc1d31, Tceal1, Tcf7l1, Tmem252, TRIM30E-PS1, Ttc8, Ttpal, Ube2k, Zfp618
